Organism: Homo sapiens
Source: Harmonizome dataset Tahoe Therapeutics Tahoe 100M Perturbation Atlas
Set type: drug perturbation
Association: gene-drug perturbation associations by differential expression of gene following drug perturbation
Measurement: gene expression by RNA-seq

Increased expression (100):
DCBLD2, FBN1, LOX, ABCA1, DLG1, FNDC3B, LOXL2, CD44, KCNMA1, KLF7, THBS2, SPTBN1, PSD3, FLNB, TRIO, NHS, NFE2L1, GPC6, SERPINE1, ATP13A3, SLC22A23, ZBTB20, FTH1, STC1, DST,
SBF2, C1D, DPYSL3, STAT1, PRELID2, MYOF, ERRFI1, NDRG1, RHOBTB3, AKT3, ELL2, SPARC, UAP1, ITGB1, NFAT5, APP, BNIP3L, SLC6A6, ARRDC3, PARP14, AUTS2, BHLHE40, C1GALT1, YEATS2, SEPTIN9,
TMOD1, ZEB2, COL3A1, STK10, ZNF292, SP3, MXI1, MEF2A, OPTN, PPFIBP1, ANK2, TNFRSF10B, TDRD7, ATXN1, ADAM17, KLF6, WDFY1, IQGAP1, PHLDA1, SCD, PLOD2, ANKRD36, RUNX1, VPS13C, BACE2,
MBNL2, SOD2, ARL15, ANXA2, ESYT2, NAMPT, MB21D2, ADGRE5, FNIP1, FLNA, DPYSL2, YWHAQ, KIFAP3, EPAS1, PCGF5, HUWE1, EEF2, SOX9, GLS2, CD109, WWTR1, LDHA, SVIL, RNF213, SERPINE2

Decreased expression (100):
- VIM (vimentin)
- TMSB10 (thymosin beta 10)
- ADAMTS6 (ADAM metallopeptidase with thrombospondin type 1 motif 6)
- CDH13 (cadherin 13)
- KCNQ5 (potassium voltage-gated channel subfamily Q member 5)
- IGFBP3 (insulin like growth factor binding protein 3)
- FN1 (fibronectin 1)
- AHNAK (AHNAK nucleoprotein)
- ABI3BP (ABI family member 3 binding protein)
- S100A10 (S100 calcium binding protein A10)
- LMNA (lamin A/C)
- COL5A1 (collagen type V alpha 1 chain)
- HSPA5 (heat shock protein family A (Hsp70) member 5)
- HSP90B1 (heat shock protein 90 beta family member 1)
- PTMA (prothymosin alpha)
- MAP1B (microtubule associated protein 1B)
- ZC3HAV1 (zinc finger CCCH-type containing, antiviral 1)
- POTEF (POTE ankyrin domain family member F)
- CSTB (cystatin B)
- S100A6 (S100 calcium binding protein A6)
- CANX (calnexin)
- DIRAS3 (DIRAS family GTPase 3)
- NUCKS1 (nuclear casein kinase and cyclin dependent kinase substrate 1)
- GAPDH (glyceraldehyde-3-phosphate dehydrogenase)
- TPM4 (tropomyosin 4)
- ASPH (aspartate beta-hydroxylase)
- TAGLN2 (transgelin 2)
- PRSS23 (serine protease 23)
- SLC39A11 (solute carrier family 39 member 11)
- FLT1 (fms related receptor tyrosine kinase 1)
- FSTL1 (follistatin like 1)
- DGKG (diacylglycerol kinase gamma)
- PLAT (plasminogen activator, tissue type)
- ALCAM (activated leukocyte cell adhesion molecule)
- IL7R (interleukin 7 receptor)
- MAP4K4 (mitogen-activated protein kinase kinase kinase kinase 4)
- CYTH3 (cytohesin 3)
- SUCNR1 (succinate receptor 1)
- CAVIN1 (caveolae associated protein 1)
- SORBS2 (sorbin and SH3 domain containing 2)
- TMSB4X (thymosin beta 4 X-linked)
- RRBP1 (ribosome binding protein 1)
- PBX3 (PBX homeobox 3)
- LRRC17 (leucine rich repeat containing 17)
- CCND1 (cyclin D1)
- MACF1 (microtubule actin crosslinking factor 1)
- P4HB (prolyl 4-hydroxylase subunit beta)
- RPS6KA2 (ribosomal protein S6 kinase A2)
- SAMD9 (sterile alpha motif domain containing 9)
- TPT1 (tumor protein, translationally-controlled 1)
- PLXNA2 (plexin A2)
- KRT81 (keratin 81)
- MCL1 (MCL1 apoptosis regulator, BCL2 family member)
- FMN2 (formin 2)
- CALM2 (calmodulin 2)
- SRPK2 (SRSF protein kinase 2)
- TUBB4B (tubulin beta 4B class IVb)
- MT2A (metallothionein 2A)
- CALR (calreticulin)
- ABL2 (ABL proto-oncogene 2, non-receptor tyrosine kinase)
- SEC61G (SEC61 translocon subunit gamma)
- RIGI (RNA sensor RIG-I)
- SLC38A1 (solute carrier family 38 member 1)
- S100A4 (S100 calcium binding protein A4)
- RASAL2 (RAS protein activator like 2)
- PODXL (podocalyxin like)
- PTPN14 (protein tyrosine phosphatase non-receptor type 14)
- SPDL1 (spindle apparatus coiled-coil protein 1)
- IGF2BP2 (insulin like growth factor 2 mRNA binding protein 2)
- CKAP4 (cytoskeleton associated protein 4)
- SH3KBP1 (SH3 domain containing kinase binding protein 1)
- ARPC2 (actin related protein 2/3 complex subunit 2)
- HNRNPA2B1 (heterogeneous nuclear ribonucleoprotein A2/B1)
- PRRC2C (proline rich coiled-coil 2C)
- IARS1 (isoleucyl-tRNA synthetase 1)
- TIMP2 (TIMP metallopeptidase inhibitor 2)
- MAPKAP1 (MAPK associated protein 1)
- COL1A1 (collagen type I alpha 1 chain)
- TM4SF1 (transmembrane 4 L six family member 1)
- HSPB1 (heat shock protein family B (small) member 1)
- MRPS6 (mitochondrial ribosomal protein S6)
- ISG15 (ISG15 ubiquitin like modifier)
- OASL (2'-5'-oligoadenylate synthetase like)
- MED13L (mediator complex subunit 13L)
- S100A11 (S100 calcium binding protein A11)
- CD99 (CD99 molecule (Xg blood group))
- SMC4 (structural maintenance of chromosomes 4)
- HSP90AA1 (heat shock protein 90 alpha family class A member 1)
- ASH1L (ASH1 like histone lysine methyltransferase)
- TBCA (tubulin folding cofactor A)
- KDM4B (lysine demethylase 4B)
- ANKRD11 (ankyrin repeat domain 11)
- PPIB (peptidylprolyl isomerase B)
- B2M (beta-2-microglobulin)
- H3-3B (H3.3 histone B)
- TPM1 (tropomyosin 1)
- SLCO1B3-SLCO1B7 (SLCO1B3-SLCO1B7 readthrough)
- EFNA5 (ephrin A5)
- RPS6KC1 (ribosomal protein S6 kinase C1)
- C12orf75 (chromosome 12 open reading frame 75)

Gene set: Pexidartinib (hydrochloride)_A-172
Pexidartinib (hydrochloride) perturbation in A-172 cell line (Tahoe Therapeutics)
